# Estriol-313 mg/kg in CMC-Rat-Liver-1d

Organism: Rattus norvegicus
Source: Enrichr library DrugMatrix
Set type: genes differentially expressed in rat or human cells and tissues after a compound
Resource: https://ntp.niehs.nih.gov/drugmatrix/

Up-regulated or higher (312):
Yars1, Pitrm1, Irak1, Mrpl18, Rpl12, Gjb1, Pabir1, Akr1c14, Snw1, Spp2, Prdx2, Ywhah, Slc5a1, Haus4, Rpl6, C10h5orf15, Mrpl53, Hsd17b2, Usp14, Cdv3l1, Cnn3, Rps3a, Dram2, Tmem205, Mgmt,
Cavin3, Ptgr1, Plpp2, Tcp1, Retsat, Tagln2, Pgls, Rps15, Mrps30, Sdcbp, Rpl13a, Ncln, Rps7-ps20, Micos10, Selenof, Rpl21, Psmd2, Tbca, Psmb7, Ephx1, Pemt, Cept1, Sparc, Nudt4, Fem1b,
Btf3, Tubb4b, Nipsnap3a, Tmem14c, Coq3, Copa, Glul, Atp6v1f, Tsku, Proc, Pgam1, Lmcd1, Dio1, Atp5mf, Pon2, Cbs, Plaat3, Akr1d1, Mif, Akt2, Ndufb10, Atp5f1d, Nqo1, Rps6, Tmem41a,
Mgst1, Nr0b2, Nsa2, Ldha, Arf5, Psat1, Tpsb2, Dctpp1, Rexo2, Hspe1, Ugt2b15, Paics, Nipsnap1, Nfe2l2, Rack1, Xylb, Srm, Net1, Ldhal1, Bri3, Fth1, Cdk1, Prps1, Nedd8, Sod1,
Slc40a1, Ubqln1, Furin, UGT1A6, Vegfa, Pon1, Tnf, Nudt7, Dynll1, Eif2s1, Lcat, Anapc5, Hmgn3, Reep6, Pnpla2, Gsta2, Prdx1, Isyna1, Tuba1b, Gars1, Spc24, Ebpl, RGD1564906, Adgre5, Perp,
Slc27a2, Cth, Aadat, Mrpl17, Agt, Gphra, Diaph1, Ddx27, Mrps12, C1qbp, Timm13, Pold4, Akr1a1, Aox1, Kat2b, Sult2a1, Ipo7, Hypk, Mpst, Eif4a1, Arrdc2, Mphosph8, Pfkfb1, Vdac2, Havcr1,
Stmn1, Phb2, Timm23, Pts, Ybx3, As3mt, Lyve1, Acy1, Rps19, Rps8, Apoe, Cfl1, Eif3h, Insig2, Cyb5a, Fbp1, Tceal9, Cct2, Cd63, Rpl10, Tgm2, Ybx1, Nek6, Calm3, LOC685548,
Pdcd6ip, Rps20, Psmd9, Pgk1, Atp5po, Acsm2, Tpt1, Nedd4, Ndufb7, Rpsa, Mrps5, Vps29, Mrto4, Gclc, Apoa1, Cycs, Rps11, Rps17, Naxd, Gstm1, Gsta3, Orm1, Ctsc, Hmgn1, Rpl29, Slc37a4,
Akt1, Eef1g, SULT1C1, Adi1, Acaa1b, Armc10, Slc25a3, Rpl10a, Ndufa3, Rpl39, Snrpb, Acta2, RGD1561181, Glrx3, Osbpl9, Eef2, Acox1, Rps5, Selenow, Mrfap1, Apoc1, S100g, Ipo4, Mtss1, Golga7,
Rpl35a, Avpr1a, Hnrnpk, Vdac3, Atp6ap2, Ptcd3, Urah, Klkb1, Psmb3, Fabp2, Prelid1, Herpud1, Uqcrh, Uqcrc2, Pgrmc1, Atp5pb, Eif4ebp1, Tmed7, Dazap1, Mxd4, Tnfrsf9, RGD1563521, Inmt, Akr7a3, Cpt2,
Churc1, Snrpel1, Zc3h15-ps3, Rheb, Bcap31, Auh, Kalrn, Sdhd, Nme1, Calm2, Dstn, Bpnt1, Ap2m1, Fyttd1, Cyp2c6, Hnrnpa1, Crym, Adh1c, Enpp2, Rbbp7, Cox5a, Rpl32, Asgr2, Sub1, Plbd2,
Shmt2, Atp5mc2, Kdelr2, Hmgb1, Ldlr, Park7, Rarb, Vtn, Tram1, Bzw1, Nme2, Fkbp1a, Hao2, Ran, Timm8a1, Mal2, Nomo1, Gsr, Adtrp, Tmed9, Ugdh, Eef1b2, Cited4, Snrnp25, Mdh2,
Psme1, Psma6, Npm1, Hspa8, Hadhb, Hprt1, Cltc, Sds, Bsg, Mat2b, Rps10

Down-regulated or lower (288):
Acly, Pacc1, Hp, Nfib, C1qa, Banf1, Isca2, Tsc22d1, Esd, Ethe1, Prodh1, Adipor2, Apcs, Gbe1, Gcgr, Mpnd, Zfp36l1, Dcxr, Psmb9, C1s, Rab38, Cul3, Pttg1ip, Cideb, Stac3,
Mrps23, C18h18orf32, Kmo, Idi1, Sult1e1, Rdh11, Cnot8, Ang, Smim14, Fasn, Acadm, Rarres2, Dlc1, Gstt3, Serpina3c, Zfand6, Pmvk, Bach1, F10, Fndc3a, C4bpb, Txn1, Acaa2, Tprg1l, Cela1,
Egfr, Cnppd1, Mrpl28, Tmem53, Dnajc3, Hadh, Lrp1, Nsdhl, Rcl1, RGD1309362, Tst, Mcee, Ddc, Slco2b1, Acox2, C1qc, Khk, Serpina3n, Cpb2, A2m, Cops9, Helz2, Serp1, Cdh1, Scp2,
G6pc1, Glyatl2, Clpx, Os9, Grhpr, Ccl6, Atp5f1a, Tmem176a, Bkgd, Hsd17b6, Slco1a1, Nit1, Popdc2, Ninj1, Tacr1, Ldhd, Serpina3m, Ftcd, Pkig, Usp18, Kcna2, Amfr, Cdo1, Pxmp2, Puf60,
Nlgn2, Cyp3a23-3a1, Yrdc, Hsd17b10, Dnajb9, Cmtr1, Mrpl16, Aif1, Hspa5, Cyp2a2, Msmo1, Mrpl15, Erlin1, Atp6v0b, RT1-Da, Comt, Sult1a1, C13h1orf115, Upb1, LOC690768, Gamt, Slc25a25, Rab17, Txnip, Apoa2,
Carhsp1, St3gal6, Dhrs1, Rnase4, Plg, Pdia5, LOC120101643, Acsl1, Ssx2ip, Irf7, Tmem256, C4bpa, Ndufa5, Prodh2, Cyp2c22, Alb, Srd5a1, Cxcl1, Ubl3, Mtarc1, Tspan31, Oas1k, Sumo3, Fbxo7, Gk,
Cp, Serping1, Nupr1, C2, Acss2, Glod5, Pklr, Cpn1, Cxcl9, Eif5, Fcna, Csrp1, Fgb, Pbld1, Dynlt3, Cyp2e1, Ei24, C9, Mpc1, Slc19a2, Lhpp, Ibsp, Cyp1a2, Atp5mc3, C3,
Pnrc1, Gc, Optn, Uqcc2, Fdft1, Rnaset2, Stat2, Selenop, Map2k5, Tyrobp, Oaf, Tmbim6, Cyp7a1, Serpina10, Nrep, Aldh3a2, Sdc2, Sdhb, Anapc11, G0s2, Ephx2, Itih3, Mgat4b, Hacl1, Cd302,
Cd74, Itih4, Hrg, Dnase1l3, Arhgef19, Decr1, Mat1a, Fads1, Mbl1, Mrpl42, Fads2, Stradb, Sec22b, Gda, Crem, Uso1, Abcb11, Cyp3a18, Abcc6, Adora3, Nt5e, Csad, Prdx4, Serpind1, Cdc50a,
Cxcl12, Sar1b, Ehhadh, Azgp1, Slc10a1, Pecr, Stap2, Slc22a7, Sdf2l1, Naxe, Rcbtb2, Cyp2c11, Ces1c, Spcs3, Tmem150a, Ttc1, Cmbl, Faap24, RGD1565889, Pah, Manf, Mvd, Vkorc1, Sc5d, Apoa5,
Lman1, Fabp1, Dpagt1, Baat, Pitpnb, Psmb4, Yipf1, LOC100125365, Echs1, Gls2, Ca3, Gucy1b2, Ttc13, Fmo3, Gldc, Copz1, Inhbe, HSD3B, Smpd1, Fabp7, Ppp1r3c, Pccb, Wfdc2, Gckr, Pck1,
Fetub, Ebp, Psma5, Cops6, Dhtkd1, Sec23b, Ctsh, Echdc2, Ube2l6, Pc, Gnmt, Msrb1, RGD1565157
